# EZR KD human GSE11279 sample 806

Organism: Homo sapiens
Source: Enrichr library Gene Perturbations from GEO
Set type: genes differentially expressed after knockdown, knockout, mutation or overexpression of the named gene
Resource: http://www.ncbi.nlm.nih.gov/geo/

Up-regulated or higher (272):
ABTB3, ACOT4, ACTL10, ACTMAP, ACTN3, ACYP2, ADCY3, ADGRG2, ADM, ADRM1, AKAP12, ALPP, ANKRD1, ANKRD60, ANO1, ANO4, ANXA1, APOBEC3G, ARB2A, AUH, BACE2, BCAR3, BRCA2, C10orf143, C11orf68,
C1orf116, C5, C8orf82, CAPN8, CAV1, CAVIN3, CBLN1, CCDC3, CCN2, CCNB1IP1, CDH3, CEMIP, CFAP263, CFAP68, CHAF1B, CIRBP, CKB, CLIC3, COLGALT2, COPG2, CORO2B, CPLX1, CPLX2, CPOX, CRYBG1,
CTR9, CXCR4, CYB5D2, CYP4V2, DAP, DCLK1, DDB2, DENND1A, DET1, DEXI, DHRS2, DHX32, DLEU2, DOK7, DPYSL2, EEFSEC, EID1, EPB41L4A, EPB41L4A-AS1, EPS8, ERVMER34-1, F13A1, FAM169A, FAM222A, FAM86C1P,
FBXW4, FEV, FGF13, FGF19, FGF3, FLJ42351, FOXD1, FTO, GAS5, GNG11, GNG4, GTPBP6, H2AC11, H2AC6, H2BC12, H2BC21, H2BC5, H2BC9, HAS2, HAUS4, HCG11, HENMT1, HERPUD1, HLCS, HPDL,
HPGD, HSD17B10, IFT70A, IGFBP7, IGLON5, ILDR1, IMPACT, INHBB, ITGB4, ITPKC, KCNJ10, KCNJ12, KCNJ18, KCNJ4, KIAA0087, KIAA1614-AS1, KICS2, KLHDC2, KLHDC3, KLHL29, KRT13, KRT14, KRT23, KRT5, KRT6A,
KRT75, KRTAP2-3, KYAT3, LBH, LETMD1, LGR6, LIF, LINC00400, LINC01003, LINC02901, LOC100287105, LOC100289361, LOC100505490, LOC100505497, LOC100506918, LOC100506922, LOC100506935, LOC100507123, LOC100996579, LOC102606465, LOC103344931, LOC284023, LOC285074, LOC400099, LOC401068,
LOXL1, LRBA, LRP8, MACROD1, MAGEA10, MALL, MAOA, MBOAT1, MCM5, MCM6, MCM9, MCOLN3, MED19, MEGF6, MEIS2, MFSD6, MPP7, MYH7B, MYL5, NELL2, NGFR, NINJ2, NKIRAS2, NR2F1, NTAQ1,
NTSR1, NUDT19, NUDT6, NUP50-DT, OR51E1, OR7E14P, PEMT, PEX39, PIWIL4, PKP3, PMM2, PNPLA4, POPDC3, PPL, PRAG1, PRMT3, PRPS2, PRR20A, PRR9, PRSS16, PTPRZ1, RAI2, RASA4CP, RBM3, RELL1,
RFWD3, RPL22L1, RPL23, RSRC1, RWDD2B, SCARA3, SDK1, SDR39U1, SETP4, SFT2D2, SH3RF3, SLC12A2, SLC2A1, SLC30A2, SLC39A10, SLC6A6, SLC6A9, SLC7A11, SLCO1B1, SLFN5, SMURF2, SMYD3, SNHG12, SNHG16, SNHG19,
SNHG32, SNHG5, SNORD104, SNTB1, SOCS2, SRBD1, SS18, ST6GAL1, STK11IP, STK39, STMN3, STXBP6, SUSD2, SYNE3, SYT1, TAF1D, TBC1D22A, TGM2, TH, THG1L, TKFC, TMEM116, TMEM163, TMEM45A, TNFRSF21,
TP73, TRAM2-AS1, TRIB2, TUSC8, UBXN6, UFL1, UNG, USP40, USP46-DT, VAT1L, VPS9D1-AS1, XK, ZBED5-AS1, ZFAS1, ZFP3, ZFPM2, ZIC2, ZIC5, ZNF18, ZNF223, ZNF717, ZNF75D

Down-regulated or lower (328):
ABAT, ABCB1, ACSL5, ACVR1C, ADGRL1, ADORA2B, AFAP1, ALCAM, ALKAL2, ALOX5AP, ANKRD13C, ANKRD20A9P, ANKRD36B, ANXA9, APLP1, APOE, APOL1, APOL3, AR, ARL6IP5, ARRDC4, ASB2, ASB4, ATP10D, ATP6V0A4,
B3GNT5, BATF, BCL11A, BCL3, BEX5, BIRC2, BIRC3, BLVRB, BMAL2, BST2, C21orf91, C3, CA11, CA2, CAMK2N1, CASP7, CCDC74B, CCL2, CCL20, CCL26, CCND2, CCR7, CD70, CD83, CH25H,
CHKB-CPT1B, CLN5, CNPY1, COLEC11, CRIP1, CRIPTO3, CST1, CST2, CST4, CTHRC1, CTSS, CXCL1, CXCL3, CXCL6, CXCL8, CYCS, CYP11A1, CYP1A1, CYP3A5, DDHD2, DDX60, DEPDC7, DKFZP434J0226, DLX3, DMKN,
DNAAF3, DNMBP, DOC2A, DOCK11, DUSP15, EBI3, ECM1, EEF1A2, EEIG2, EFEMP2, ELAVL2, ELK3, EP300-AS1, ESAM, ETNK2, F2RL1, FAM110C, FAM27E3, FBXO16, FERMT2, FHL1, FLJ38717, FLJ45482, FOXA3, FZD10,
FZD3, GAA, GABRE, GAPDHP62, GASK1A, GBP3, GDPD5, GEM, GEMIN2, GJB2, GMFG, GNAI1, GNPDA1, GPR137C, GRAMD1C, GSAP, GXYLT1, GXYLT2, H1-0, HINT3, HLA-DPA1, HLA-DQB1, HLA-DRA, HLA-DRB3, HMGN5,
HOTAIR, HOXA1, HOXA10, HOXA11, HOXA13, HOXA2, HOXA3, HOXA4, HOXA5, HOXA7, HOXA9, HOXC10, HRH1, HS3ST3B1, ICAM1, ICAM2, IFITM1, IGF2, IL12RB2, IL17RB, IL32, INSIG1, INTS6L, KCTD12, KLRC1,
KRT37, KRT81, LACTB, LAMB2, LCN10, LCN2, LINC00525, LINC00622, LINC00868, LINC00973, LMAN2L, LOC100127972, LOC100129069, LOC100133583, LOC100287628, LOC100288152, LOC100506076, LOC100506652, LOC100506748, LOC100507039, LOC100507315, LOC100509533, LOC101927934, LOC285628, LOC727820,
LRP4, LRRN1, LRRN4, LTB, LY96, LYPD1, LYRM7, MAN1A1, MAP1B, MATCAP2, MCC, MDK, METRNL, METTL2B, MFHAS1, MLLT11, MMP9, MN1, MOSMO, MPP4, MPV17, MSMO1, MUC13, MX1, NECTIN3,
NEU1, NFIL3, NFKBIA, NKIRAS1, NOD2, NPTX2, NRIP1, NRN1, NT5DC4, NTN4, NUDT11, OPTN, OR5P3, OSTM1, PADI3, PAEP, PCOLCE, PDE8B, PDIA4, PFKFB4, PGM2L1, PIH1D2, PIR, PKDCC, PLA2G4A,
PLAAT4, PLAT, PLAU, PLEKHA4, PLEKHO1, PLOD2, POGLUT2, POLR3GL, PPM1K, PPP4R4, PRDX5, PROCR, PRRG1, PRSS33, PRXL2A, PSTPIP2, PXK, QPRT, RAB29, RAB31, RAC2, RADX, RBM24, RELB, RGS2,
RIGI, RNF128, RNF182, RNFT1, ROBO4, RRAGD, RRAS, RUNDC3B, SDR16C5, SEC22A, SELENOM, SERPINA1, SESN3, SGK3, SGPP2, SH3BGRL, SKAP1, SLC16A4, SLC16A9, SLC19A2, SLC1A2, SLC1A3, SLC2A8, SLC40A1, SLC46A3,
SLC6A20, SNN, SOS1-IT1, SPARC, SPATA12, SPINK2, SRPX, ST3GAL5, SYTL2, TDRD7, TLCD2, TM4SF5, TMEM132D-AS1, TMEM14A, TMEM158, TMEM245, TMEM38A, TMEM54, TMEM98, TMSB15A, TNFAIP2, TNFAIP3, TNFRSF18, TNFRSF9, TNFSF10,
TNFSF9, TPSAB1, TPSB2, TRAF1, TRAK2, TRIM6, TSLP, TSPAN15, TSPAN7, TSPAN8, TTC7B, TTYH2, TXNIP, UBD, UBE2L6, UGT1A10, UPP1, VANGL2, WASIR1, WFDC3, WNT5A, YAE1, ZCCHC2, ZDHHC11, ZG16B,
ZHX1, ZNF114, ZNF711

Study: GSE11279
